Gene list: CPC019 A549 24H-BRD-A00420644-10.0
Species: Homo sapiens
Database: Enrichr library LINCS L1000 Chem Pert
Set type: genes differentially expressed after treatment with a drug or compound
Resource: https://clue.io/

Up-regulated or higher (84):
CROCC RAD51C LOXL1 HRC TRIM13 GGCX FAM149B1 ACTG1 FRMPD1 GPATCH1 APOBEC3B ADRA2B ANP32A ATP7A POU4F2 CCKAR DNAJC9 HNRNPAB MNAT1 HEMK1 ATP6V0C DDIT4 SLC5A6 C11orf71 GAA
PTMA NRP2 TCERG1 TAX1BP1 APOE PKP3 GDI2 SH3BP5 ING1 NPRL3 HLTF P2RY2 CD4 ASRGL1 CPNE6 NPC1 ATXN10 C5 CA4 PIN1 HEBP1 URI1 SNCA POM121L9P HSD17B11
APOBEC3A CYLD CSHL1 CEP72 QKI GRID2 NCAPD2 IFT122 AKR1B1 ITGA4 UBQLN2 B3GALT4 UBE2C AKAP13 WASHC3 CCR9 GPR22 CDH3 ADCY2 CASP1 HLF CLSPN CD69 JPT2 CEP83
CRBN AP2S1 H4C4 CYP1A2 INF2 CD40 TNFAIP8 AKT3 CRLF2

Down-regulated or lower (95):
CDC14B, APAF1, RAB31, GPATCH3, AVEN, PPWD1, ODR4, CCL5, FLAD1, DUSP3, ANKRD12, ARTN, ANKRD27, CLN3, LDLRAP1, CRYBB1, ACOX1, CALCRL, ACOT13, GPRASP3, DEGS1, BTN3A1, CD164, ARNT, ATP5MJ,
TMEM230, ZNF10, CD84, ATP5PF, ABCC6, CDS1, GRK3, CRCT1, STAT5B, DAXX, NR5A2, NENF, EFHD1, HAX1, AGL, EP300, PPIE, TIMM17B, CAPRIN1, NGRN, KIFBP, CD86, GRM1, APPBP2, PTPRC,
IFT81, CDK10, BMAL1, KAZN, COPS8, CAPNS1, P4HA2, ASB1, PLEKHH3, EYA2, ERG28, C2CD2, EPHA3, BCAT2, CDC16, GPD2, ENPP1, LPCAT4, ADCK2, ADAM5, CLPP, OXCT1, ASB8, ADCY1, AMOT,
GFI1B, ZDHHC6, EI24, CD47, C14orf93, APOE, WASF3, ATXN7L1, MELK, COPS7B, CDK16, ITGA2, DRD1, OGDH, APOOL, ATP6V1D, EGFR, CD81, TAF1A, FRAT1
